Organism: Homo sapiens
Source: Harmonizome dataset Tahoe Therapeutics Tahoe 100M Perturbation Atlas
Set type: drug perturbation
Association: gene-drug perturbation associations by differential expression of gene following drug perturbation
Measurement: gene expression by RNA-seq

Increased expression (100):
HSP90AA1, HSP90AB1, KRT17, UBC, HSPA8, HSPH1, HSPD1, PTMA, GAPDH, SQLE, FTL, RPS6, SQSTM1, RPS3, MSN, BHLHE40, KTN1, KRT14, ANXA1, PSMA7, APLP2, HSPA1A, YBX1, KRT6A, CLU,
B2M, NPM1, PSMD14, PPP1R15A, HSPA9, RAD23B, RPL12, RPS8, SPAG9, PTGES3, TPM3, MT2A, ATP2B4, UBA6, ARRDC3, PRRC2C, SFTPA2, ZFP36L1, POTEF, ECPAS, HDGF, HNRNPA2B1, FXR1, EEF1G, DNAJA1,
RPL11, SLK, SLC2A3, TAPBP, RPS12, RPS2, RPS13, BRD2, SRRM1, UBQLN1, IFIT2, PABPC1, ZFP36, SET, NUP58, DLGAP3, RPS19, GOLGA4, PCBP2, DSTN, RPL3, TAX1BP1, MAP1LC3B, SLMAP, LOC102724023,
CCT6A, RPL21, RPL7, MYH9, HSPA4, TNIP1, PSMB2, TAF1D, NCKAP1, PPME1, DNAJC2, ITGA5, DNAJB1, RBM12, HNRNPDL, DSPP, KRT5, DNTTIP2, RACK1, MT1X, TMED9, PDIA6, RPL8, DPM1, CCT5

Decreased expression (100):
- CD55 (CD55 molecule (Cromer blood group))
- IL1RAPL1 (interleukin 1 receptor accessory protein like 1)
- DPYD (dihydropyrimidine dehydrogenase)
- MYOF (myoferlin)
- FOXO1 (forkhead box O1)
- MTSS1 (MTSS I-BAR domain containing 1)
- PDE4D (phosphodiesterase 4D)
- PRELID2 (PRELI domain containing 2)
- AHNAK (AHNAK nucleoprotein)
- OSMR (oncostatin M receptor)
- PHLDB2 (pleckstrin homology like domain family B member 2)
- FOXP1 (forkhead box P1)
- TIMP3 (TIMP metallopeptidase inhibitor 3)
- SULF1 (sulfatase 1)
- AOPEP (aminopeptidase O (putative))
- MECOM (MDS1 and EVI1 complex locus)
- CEMIP (cell migration inducing hyaluronidase 1)
- RIN2 (Ras and Rab interactor 2)
- KIAA1217 (KIAA1217)
- CAV1 (caveolin 1)
- CD44 (CD44 molecule (IN blood group))
- SMYD3 (SET and MYND domain containing 3)
- DDX60L (DExD/H-box 60 like)
- MBNL1 (muscleblind like splicing regulator 1)
- HSD17B2 (hydroxysteroid 17-beta dehydrogenase 2)
- NEK7 (NIMA related kinase 7)
- EPB41L1 (erythrocyte membrane protein band 4.1 like 1)
- DOCK5 (dedicator of cytokinesis 5)
- PSD3 (pleckstrin and Sec7 domain containing 3)
- MEF2A (myocyte enhancer factor 2A)
- RAD51B (RAD51 paralog B)
- HSPG2 (heparan sulfate proteoglycan 2)
- EFNA5 (ephrin A5)
- PLEC (plectin)
- ARHGAP29 (Rho GTPase activating protein 29)
- LMO7 (LIM domain 7)
- PALM2AKAP2 (PALM2 and AKAP2 fusion)
- ITGA6 (integrin subunit alpha 6)
- NRG1 (neuregulin 1)
- BLCAP (BLCAP apoptosis inducing factor)
- PDLIM5 (PDZ and LIM domain 5)
- ITGBL1 (integrin subunit beta like 1)
- BCL2L1 (BCL2 like 1)
- NRIP1 (nuclear receptor interacting protein 1)
- HIVEP3 (HIVEP zinc finger 3)
- PTPN13 (protein tyrosine phosphatase non-receptor type 13)
- ANXA2 (annexin A2)
- SULF2 (sulfatase 2)
- ST3GAL6 (ST3 beta-galactoside alpha-2,3-sialyltransferase 6)
- ITGA3 (integrin subunit alpha 3)
- HM13 (histocompatibility minor 13)
- PARP4 (poly(ADP-ribose) polymerase family member 4)
- PALLD (palladin, cytoskeletal associated protein)
- DHRS3 (dehydrogenase/reductase 3)
- EXT1 (exostosin glycosyltransferase 1)
- ADAMTS16 (ADAM metallopeptidase with thrombospondin type 1 motif 16)
- BCAR3 (BCAR3 adaptor protein, NSP family member)
- NDRG1 (N-myc downstream regulated 1)
- CDH11 (cadherin 11)
- ACTN4 (actinin alpha 4)
- TMSB4X (thymosin beta 4 X-linked)
- SMAD3 (SMAD family member 3)
- GNAS (GNAS complex locus)
- RABGAP1L (RAB GTPase activating protein 1 like)
- TRIO (trio Rho guanine nucleotide exchange factor)
- EXOC4 (exocyst complex component 4)
- ARFGEF2 (ARF guanine nucleotide exchange factor 2)
- RERE (arginine-glutamic acid dipeptide repeats)
- METTL15 (methyltransferase 15, mitochondrial 12S rRNA N4-cytidine)
- CTNND1 (catenin delta 1)
- CNTNAP3 (contactin associated protein family member 3)
- ZNFX1 (zinc finger NFX1-type containing 1)
- BMAL2 (basic helix-loop-helix ARNT like 2)
- PRSS23 (serine protease 23)
- GNB1 (G protein subunit beta 1)
- IFI16 (interferon gamma inducible protein 16)
- ITCH (itchy E3 ubiquitin protein ligase)
- NFAT5 (nuclear factor of activated T cells 5)
- IMMP2L (inner mitochondrial membrane peptidase subunit 2)
- RIGI (RNA sensor RIG-I)
- ZMYND8 (zinc finger MYND-type containing 8)
- KLF5 (KLF transcription factor 5)
- TPT1 (tumor protein, translationally-controlled 1)
- SLC5A3 (solute carrier family 5 member 3)
- VCL (vinculin)
- SEC31A (SEC31 homolog A, COPII component)
- ATXN1 (ataxin 1)
- DOK5 (docking protein 5)
- ASPH (aspartate beta-hydroxylase)
- MAML2 (mastermind like transcriptional coactivator 2)
- SAMD9 (sterile alpha motif domain containing 9)
- NDE1 (nudE neurodevelopment protein 1)
- ATP1B1 (ATPase Na+/K+ transporting subunit beta 1)
- C4BPB (complement component 4 binding protein beta)
- ANKIB1 (ankyrin repeat and IBR domain containing 1)
- DOCK9 (dedicator of cytokinesis 9)
- NCOA3 (nuclear receptor coactivator 3)
- SBF2 (SET binding factor 2)
- MBD5 (methyl-CpG binding domain protein 5)
- ARHGEF10 (Rho guanine nucleotide exchange factor 10)

Gene set: Ixazomib citrate_Hs 766T
Ixazomib citrate perturbation in Hs 766T cell line (Tahoe Therapeutics)
